Organism: Homo sapiens
Source: Enrichr library LINCS L1000 Chem Pert
Set type: genes differentially expressed after treatment with a drug or compound
Resource: https://clue.io/

Up-regulated or higher (77):
AHSA1 INVS SMC1A ALDH3A1 CD93 ALDOB ATP6V1E1 GMPPA HSP90B1 ANK1 APOE KLHL21 HLF BCKDK BSPRY HADHA IFNGR1 PTK2B C6orf62 HEMK1 MELK ESR1 LDB1 PPAN CRBN
CEP135 ST3GAL5 CCL25 ZNF586 IGHM TMEM258 RFX1 ACTL6B NR0B2 RNF34 ARHGAP26 FN1 BCL10 ENSA ARHGAP28 PPARG ACTG1 GJB5 CEP68 KLK3 ABCA5 MIA2 CAPRIN1 BMP3 PMM2
POLD4 AKAP8L COX7B EOLA1 HSPH1 PLXNA1 APEH CNTN1 CBL XYLB CHRNA9 SH3BP5 COPZ2 PHGDH AASS HLTF MVB12B DICER1 MNAT1 DPY19L2P2 ANKRA2 ADH5 CASP1 NREP HNF4G
VIPAS39 CFH

Down-regulated or lower (34):
- ADI1 (acireductone dioxygenase 1)
- ADK (adenosine kinase)
- ALDH4A1 (aldehyde dehydrogenase 4 family member A1)
- AP3S2 (adaptor related protein complex 3 subunit sigma 2)
- ARHGAP33 (Rho GTPase activating protein 33)
- BCAP29 (B cell receptor associated protein 29)
- C2CD2 (C2 calcium dependent domain containing 2)
- CDC14B (cell division cycle 14B)
- COL4A1 (collagen type IV alpha 1 chain)
- COPB2 (coat protein complex I subunit beta 2)
- CTNNA1 (catenin alpha 1)
- CTTN (cortactin)
- CYFIP2 (cytoplasmic FMR1 interacting protein 2)
- DAXX (death domain associated protein)
- DDX3X (DEAD-box helicase 3 X-linked)
- DGKE (diacylglycerol kinase epsilon)
- ENPP1 (ectonucleotide pyrophosphatase/phosphodiesterase 1)
- EYA2 (EYA transcriptional coactivator and phosphatase 2)
- FEM1B (fem-1 homolog B)
- HBB (hemoglobin subunit beta)
- HLA-DRA (major histocompatibility complex, class II, DR alpha)
- IL6ST (interleukin 6 cytokine family signal transducer)
- IREB2 (iron responsive element binding protein 2)
- IRF1 (interferon regulatory factor 1)
- JADE2 (jade family PHD finger 2)
- MAPKAPK2 (MAPK activated protein kinase 2)
- OTUB1 (OTU deubiquitinase, ubiquitin aldehyde binding 1)
- PCM1 (pericentriolar material 1)
- RTL8C (retrotransposon Gag like 8C)
- ZNF783 (zinc finger protein 783)
- ZNF79 (zinc finger protein 79)
- ZNF862 (zinc finger protein 862)
- ZNHIT2 (zinc finger HIT-type containing 2)
- ZNHIT6 (zinc finger HIT-type containing 6)

Gene set: CPC007 HT29 6H-BRD-K88198340-10.0
